Organism: Mus musculus (genes given as human orthologs)
Source: ChEA3 benchmark signatures
Content: genes that go down after a single transcription factor is knocked out, knocked down or overexpressed (GEO study)

Genes (288):
STMN1, WBP2, TMX4, ERH, NDUFA1, THYN1, GAP43, NDUFV3, UBB, RAP1GAP2, N4BP2L1, GJA1, C12orf57, PLA2G12A, ATP5MC1, CELSR3, BEX3, ATP6V1D, WHRN, FADS1, OSTC, NDUFS7, SLC25A3, H2AC12, MRPL53,
GLRX5, TIMM8B, PPA1, KIF5C, XIST, KLHL7, UQCC2, SORL1, UBL3, ACOT13, PRNP, NNAT, ERP29, RIMS3, STX1A, LY6H, NALF1, ATP2A1, GOLM1, ZFHX2, BSCL2, CCPG1, NDUFS4, MIS18A, TSPAN2,
RPS26, SCG2, KLF9, CCND1, MORF4L2, USP33, VPS28, BAG1, UBXN1, MRPS18C, NEUROD4, NDUFS6, FMO1, COX17, FAH, ERC2, SERINC1, TSHB, RPS7, TIMM17A, SGK1, TAB3, NUDT10, SUMO1, SLC35B1,
SEC22B, FLYWCH2, SV2A, CHGA, MAPK8IP2, LMTK1, CACNA1H, VSTM2L, NOP58, UCHL1, MED28, TRAPPC2L, CHCHD1, SVOP, CAMK2N1, SSR2, VAMP4, NPTN, MIEN1, BEX2, MAN2A1, H2AC20, HSP90B1, CKMT1A, MACROH2A1,
RANGAP1, GABARAP, GHRHR, UBC, AP1AR, CCND2, VBP1, GH1, ITM2B, FFAR4, NPM1, DBP, SLC6A6, PSMC3IP, ATP1B1, APLP1, ARL8A, PSMB4, ATP5F1C, RPL37A, GDAP1, MRPS6, RAB27A, SLC66A2, MYT1,
SLC2A13, SNRPN, SEC13, PFDN2, SCG5, SYP, ATP6V1B2, CENPA, GNB2, PSMC2, DGKK, PAIP2, DNER, LRRC24, AP3B2, RXRG, AHI1, DNAJC6, FXYD6, ANXA5, CGGBP1, NDUFA8, TGM2, DDX39B, RPS20,
CADPS, MAGEE1, ROR2, RTN1, TAX1BP1, RPL41, IGSF1, CIBAR2, GATA2, CGA, CLDN11, H2BC4, NUDT11, TMEM50A, GNG10, NME3, ATP5F1A, TCEAL9, H19, SRP14, JKAMP, UQCR11, COX6C, GNPTG, DDX25,
PPP3R1, DCTN3, ROGDI, PDIA3, DUSP26, HTATSF1, UQCRB, DAD1, CBFB, POU1F1, SOD2, PNPLA2, RESP18, CMAS, TRIB2, RPN2, PTMA, TPST1, TMED10, PLD3, SULT4A1, GNRHR, MTCH1, HDC, PIM3,
HCFC1, ABHD16A, PRELID3B, SCG3, FAM131A, PSAT1, TUBB4B, EIF4E3, SPTSSA, GPRASP1, RAB3A, H1-2, H2AC7, CHGB, NR2F1, SSR4, PPM1E, TMEM59, EDF1, ARL1, KRTCAP2, CISH, ARMCX3, NAP1L4, GPRIN1,
TANGO2, SYT4, PRC1, ARMCX2, CALM3, H2AC15, ATP6V0B, RBP4, COX6A1, SYT11, TMIE, SOCS2, TUBA1B, LRP11, NME1, FOXQ1, PPP1R11, MAPK8IP1, STXBP1, RAP1B, TLE4, PRKCZ, SESN1, DNAJB9, RETREG1,
FTH1, NFYC, ENPP2, AGAP1, CST3, BBS4, CHCHD10, PRKACB, CTSB, CARTPT, POMC, HACD3, RPL36AL, GNAS, TMSB4X, COPB2, SUMO2, RPS3, RBX1, NAP1L5, PCSK1N, CYB561, CCT8, IFT20, SYTL4,
PLCL2, ARHGAP44, SLC25A5, ATP6V1E1, EBPL, CHD5, PJA2, GPRASP3, CNTN1, SELENOK, SLC25A33, TMEM130, KLHDC10

Experiment: INSM1 DEFICIENCY MOUSE GSE46139 CREEDSID GENE 299 DOWN
